Organism: Homo sapiens
Source: Harmonizome dataset CMAP Signatures of Differentially Expressed Genes for Small Molecules
Set type: small molecule perturbation
Association: gene-small molecule associations by differential expression of gene following small molecule perturbation
Measurement: gene expression by microarray

Increased expression (97):
ABCA2 ADAM5 ADRA1A AGER APOL3 ARAP1 ARHGEF4 ATG16L1 BAIAP3 C1QL1 C4BPA CACNA1H CD209 CD38 CDH8 CHST5 CNTNAP3B COL5A2 CPED1 CRLF1 CSHL1 DICER1 DUOX1 ENTPD1 FGF21
FLJ11710 FMO5 FUT4 GABRB2 GAD1 GC GLRA2 GSAP GSPT2 HLA-DMA ICOS IL11 IL17RA IL26 ITK KANK1 KLK2 LARGE1 LSP1 MAGEA6 MALL MAOB MAP3K8 MCAM MCTP1
MGAT4C MINAR1 MR1 MTA2 NCKIPSD NEK1 NIN NR3C1 OGG1 OSBPL3 PAK4 PAK5 PPP1R3A RAD52 RBM12B RRP8 SAA3P SCEL SEC14L2 SHC3 SIGLEC6 SLC67A1-AS SLIT2 SMYD2 SOCS7
SPAG16 SPOCK1 TAS2R4 TBC1D8B TBX2 TCP11L1 TFDP3 THBD TMEM158 TMEM242 TMLHE TMPRSS4 TNFRSF25 TPMT TRANK1 TREX1 TRIM2 TRIM29 ZC3H13 ZDHHC8BP ZFTRAF1 ZFYVE9

Decreased expression (97):
ACTR8, ANKZF1, ARMCX2, ATP10D, B3GNT4, BIRC3, C1orf105, CBX4, CCDC186, CCRL2, CCT6B, CD70, CDHR2, CHST10, CPTP, CRYBB2P1, CYP26A1, CYP2B7P, DBR1, ELP6, FARP2, FKBP10, FLCN, FRMD1, GCNT2,
GFPT2, GPR27, H2AC14, HAMP, HOXC13, IFI35, IFIT1, IFNAR1, IFT54, IL2, INPP1, ITGA3, ITGA5, JUNB, KLF2, KLHL29, KMT5A, KYAT1, LHFPL2, LHX1, LMO2, LRRC37A3, LRRC61, LTC4S, MACF1,
MBOAT2, METTL2B, N4BP3, NALF1, NEB, PCDHB3, PCOTH, PIGL, PIM1, PIP4K2B, PLEKHO1, PODNL1, POLH, POLM, POLR1F, PPIP5K1, PROCR, PSG4, RAB11B, RFPL3, RNF126P1, RNPEPL1, S100A9, SLC12A7, SLC25A21,
SLC2A9, SND1-IT1, SOX12, STAG3L1, TAOK1, TASL, TBC1D17, TBX19, TDRD12, TH, TM6SF1, TNRC6B, TPRA1, TSC22D4, UBXN6, ULBP2, UNC93B1, USP18, ZKSCAN3, ZNF16, ZNF248, ZNF750

Gene set: felbinac-5700
